CPC013 HA1E 6H-BRD-K00954209-10.0
Homo sapiens, Enrichr library LINCS L1000 Chem Pert

Set type: genes differentially expressed after treatment with a drug or compound
Resource: https://clue.io/

Up-regulated or higher (84):
HYOU1, PATJ, GNA15, COL4A1, SYNRG, PCMT1, RPA1, COCH, RPS16, SQLE, HSPG2, TGM1, ACBD3, CTBP2, ITIH3, XK, CTTN, TGFB3, SLC29A1, BMAL1, LAMP2, LARP1, QKI, SCRN1, KAT8,
TM4SF1, SERPINB13, MOG, SERPINA6, NPHS1, ALMS1, REEP4, HAVCR1, INTS9, DNTTIP2, VEGFA, TGM2, ADK, NPHS2, PIGF, PRNP, NPEPL1, NOLC1, PTPN21, NFIB, PDGFA, MSX1, BAG3, LGI1, NQO2,
NCK1, POU3F2, C6orf62, DPF2, ADGRG1, ATP2B2, ALDH1A2, ICAM2, TDRD3, RETREG2, AGER, OR10J1, COPZ2, SLC11A2, PRX, GAPDH, EPS15, RB1, KCNF1, HUS1, AQP9, DMPK, GABBR2, DIMT1, AAK1,
ITGA8, IL16, KCNQ2, NPHP4, CYP2R1, APOA1, DTNA, KRIT1, RASA1

Down-regulated or lower (81):
CEP83, AP1M2, CCL18, AQP1, ATXN7L1, STK10, SIRT5, HLA-DRA, EPHB1, PLPP1, CLP1, CSNK2A1, APRT, IKBKE, DPT, BBS4, BNC2, ACSBG1, BRCA2, CSPG4, PTGS1, AIMP2, RAB27A, ARL3, CCNH,
RSU1, CLEC4M, ASGR2, APOC4, APOD, CHD7, LYRM1, LINC01565, FGA, ABAT, CELF2, CHMP6, DYNC2LI1, KDELR2, ABCA2, GGA1, DHRS2, CEACAM5, ASAP3, NALF2, CALM1, CROCC, UBE2J1, QTMAN, NMT1,
EML3, IGFBP2, IGFBP1, PVRIG, CLXN, ADAM28, DST, UBE3C, CYP2A7, PDIA6, SLC27A3, CCHCR1, CENPM, HHEX, DKC1, DYNLL1, ADSL, SINHCAF, ACYP2, ERVMER34-1, CD3E, ZNF862, RAP1GAP, NET1, PSMC6,
AMZ2, FASTKD1, ASH1L, CUL4B, COL8A1, BBX
